Organism: Mus musculus
Source: BioGRID ORCS
Library: CRISPRn targeted mouse library (Liu, 2020) (CRISPRn, knockout, Cas9)
Format: Pool, negative selection
Genes scored: 566
Analysis: MaGeCK
Hit criterion: Score.1 (p-Value) < 0.05 AND Score.2 (FDR) < 0.05
Study: Liu X (2020), PMID 32355287

Hits (36):
- Fancb (Fanconi anemia, complementation group B): p-Value 4.96e-06
- Mad2l2 (MAD2 mitotic arrest deficient-like 2): p-Value 4.96e-06
- Faap100 (Fanconi anemia core complex associated protein 100): p-Value 4.96e-06
- Eme1 (essential meiotic structure-specific endonuclease 1): p-Value 4.96e-06
- Pole2 (polymerase (DNA directed), epsilon 2 (p59 subunit)): p-Value 4.96e-06
- Ube2t (ubiquitin-conjugating enzyme E2T): p-Value 4.96e-06
- Lig1 (ligase I, DNA, ATP-dependent): p-Value 4.96e-06
- Chd1l (chromodomain helicase DNA binding protein 1-like): p-Value 2.48e-05
- Fancf (Fanconi anemia, complementation group F): p-Value 2.48e-05
- Fancg (Fanconi anemia, complementation group G): p-Value 3.47e-05
- Fancm (Fanconi anemia, complementation group M): p-Value 3.47e-05
- Mus81 (MUS81 structure-specific endonuclease subunit): p-Value 6.45e-05
- Fancc (Fanconi anemia, complementation group C): p-Value 6.45e-05
- Mcm9 (minichromosome maintenance 9 homologous recombination repair factor): p-Value 9.43e-05
- Fancd2 (Fanconi anemia, complementation group D2): p-Value 0.000144
- Pold1 (polymerase (DNA directed), delta 1, catalytic subunit): p-Value 0.000174
- Xrcc1 (X-ray repair complementing 1): p-Value 0.000233
- Ruvbl2 (RuvB-like AAA ATPase 2): p-Value 0.000253
- Pcna (proliferating cell nuclear antigen): p-Value 0.000333
- Rpa1 (replication protein A1): p-Value 0.000342
- Rfc1 (replication factor C (activator 1) 1): p-Value 0.000342
- Rpl13a (ribosomal protein L13A): p-Value 0.000442
- Polb (polymerase (DNA directed), beta): p-Value 0.000481
- Snrpe (small nuclear ribonucleoprotein E): p-Value 0.000501
- Cinp (cyclin dependent kinase 2 interacting protein): p-Value 0.00062
- Pola1 (polymerase (DNA directed), alpha 1): p-Value 0.000819
- Parp2 (poly (ADP-ribose) polymerase family, member 2): p-Value 0.000839
- Fancl (Fanconi anemia, complementation group L): p-Value 0.00123
- Rnaseh2a (ribonuclease H2, large subunit): p-Value 0.00127
- Apex1 (apurinic/apyrimidinic endonuclease 1): p-Value 0.00127
- Supt5 (suppressor of Ty 5, DSIF elongation factor subunit): p-Value 0.00134
- Mrpl2 (mitochondrial ribosomal protein L2): p-Value 0.00174
- Rad54l (RAD54 like (S. cerevisiae)): p-Value 0.00189
- Lig4 (ligase IV, DNA, ATP-dependent): p-Value 0.00189
- Mdc1 (mediator of DNA damage checkpoint 1): p-Value 0.00196
- H2ax (H2A.X variant histone): p-Value 0.002

Screen: Decreased resistance to drug in CH12F3, DR 2313 9.146 µM
The authors combined chemical screens using 36 DNA-damaging compounds with targeted CRISPR knockout screens focused on 414 DNA repair genes in the mouse CH12F3 lymphoma cell line.
Cells: CH12F3 (Lymphoma Cell Line)
Setup: Drug Exposure, 12 Days, DR 2313 9.146 µM
Phenotype: response to chemicals
